Organism: Homo sapiens
Source: Harmonizome dataset LINCS L1000 CMAP Signatures of Differentially Expressed Genes for Small Molecules
Set type: small molecule perturbation
Association: gene-small molecule associations by differential expression of gene following small molecule perturbation
Measurement: gene expression by L1000 assay

Increased expression (99):
- 1060P11.3
- ABCG2 (ATP binding cassette subfamily G member 2 (JR blood group))
- ACKR3 (atypical chemokine receptor 3)
- ADA2 (adenosine deaminase 2)
- ADAMDEC1 (ADAM like decysin 1)
- ALDH2 (aldehyde dehydrogenase 2 family member)
- ALDH5A1 (aldehyde dehydrogenase 5 family member A1)
- ASRGL1 (asparaginase and isoaspartyl peptidase 1)
- ATP2B2 (ATPase plasma membrane Ca2+ transporting 2)
- BCL11A (BCL11 transcription factor A)
- BTG2 (BTG anti-proliferation factor 2)
- CCL20 (C-C motif chemokine ligand 20)
- CD1E (CD1e molecule)
- CD4 (CD4 molecule)
- CD44 (CD44 molecule (IN blood group))
- CD84 (CD84 molecule)
- CILP (cartilage intermediate layer protein)
- CLEC7A (C-type lectin domain containing 7A)
- CLU (clusterin)
- COL3A1 (collagen type III alpha 1 chain)
- CRABP1 (cellular retinoic acid binding protein 1)
- CTAG2 (cancer/testis antigen 2)
- DIRAS3 (DIRAS family GTPase 3)
- DLX2 (distal-less homeobox 2)
- DMD (dystrophin)
- DNAJC15 (DnaJ heat shock protein family (Hsp40) member C15)
- DUSP2 (dual specificity phosphatase 2)
- E2F2 (E2F transcription factor 2)
- EPHB2 (EPH receptor B2)
- EPHX1 (epoxide hydrolase 1)
- FABP1 (fatty acid binding protein 1)
- FGL2 (fibrinogen like 2)
- FGR (FGR proto-oncogene, Src family tyrosine kinase)
- FTH1 (ferritin heavy chain 1)
- GAP43 (growth associated protein 43)
- GPNMB (glycoprotein nmb)
- GSE1 (Gse1 coiled-coil protein)
- HLA-DQA1 (major histocompatibility complex, class II, DQ alpha 1)
- HMOX1 (heme oxygenase 1)
- HRG (histidine rich glycoprotein)
- HSPA6 (heat shock protein family A (Hsp70) member 6)
- ID3 (inhibitor of DNA binding 3)
- IGFBP3 (insulin like growth factor binding protein 3)
- IGFBP5 (insulin like growth factor binding protein 5)
- IGFBP7 (insulin like growth factor binding protein 7)
- IGHD (immunoglobulin heavy constant delta)
- IGHM (immunoglobulin heavy constant mu)
- IGKV1-5 (immunoglobulin kappa variable 1-5)
- IKBKE (inhibitor of nuclear factor kappa B kinase subunit epsilon)
- IL15 (interleukin 15)
- IL20RA (interleukin 20 receptor subunit alpha)
- ITFG1 (integrin alpha FG-GAP repeat containing 1)
- ITM2A (integral membrane protein 2A)
- KDM5B (lysine demethylase 5B)
- KRT13 (keratin 13)
- LEFTY1 (left-right determination factor 1)
- LRRC17 (leucine rich repeat containing 17)
- MEF2C (myocyte enhancer factor 2C)
- MLLT11 (MLLT11 transcription factor 7 cofactor)
- MMP12 (matrix metallopeptidase 12)
- NAP1L3 (nucleosome assembly protein 1 like 3)
- NGRN (neugrin, neurite outgrowth associated)
- NOD2 (nucleotide binding oligomerization domain containing 2)
- NTRK2 (neurotrophic receptor tyrosine kinase 2)
- OVGP1 (oviductal glycoprotein 1)
- PAK1 (p21 (RAC1) activated kinase 1)
- PDE1A (phosphodiesterase 1A)
- PERP (p53 apoptosis effector related to PMP22)
- PEX11A (peroxisomal biogenesis factor 11 alpha)
- PLPP3 (phospholipid phosphatase 3)
- PTCH1 (patched 1)
- PTPRD (protein tyrosine phosphatase receptor type D)
- RAB25 (RAB25, member RAS oncogene family)
- RBP1 (retinol binding protein 1)
- REL (REL proto-oncogene, NF-kB subunit)
- RGS5 (regulator of G protein signaling 5)
- RUNX1T1 (RUNX1 partner transcriptional co-repressor 1)
- S100A7 (S100 calcium binding protein A7)
- SDC2 (syndecan 2)
- SEL1L3 (SEL1L family member 3)
- SELENOP (selenoprotein P)
- SERPINF1 (serpin family F member 1)
- SFRP4 (secreted frizzled related protein 4)
- SH2D1A (SH2 domain containing 1A)
- SNCA (synuclein alpha)
- ST18 (ST18 C2H2C-type zinc finger transcription factor)
- SULT1A1 (sulfotransferase family 1A member 1)
- TDO2 (tryptophan 2,3-dioxygenase)
- TFPI (tissue factor pathway inhibitor)
- TLR4 (toll like receptor 4)
- TMT1A (thiol methyltransferase 1A)
- TOX (thymocyte selection associated high mobility group box)
- TSHR (thyroid stimulating hormone receptor)
- TSPAN7 (tetraspanin 7)
- UCP2 (uncoupling protein 2)
- VNN1 (vanin 1)
- XIST (X inactive specific transcript)
- ZFPM2 (zinc finger protein, FOG family member 2)
- ZNF91 (zinc finger protein 91)

Decreased expression (54):
- ACTN1 (actinin alpha 1)
- AGTR1 (angiotensin II receptor type 1)
- ALCAM (activated leukocyte cell adhesion molecule)
- ANXA3 (annexin A3)
- ANXA5 (annexin A5)
- ARHGAP29 (Rho GTPase activating protein 29)
- ARNT2 (aryl hydrocarbon receptor nuclear translocator 2)
- BST2 (bone marrow stromal cell antigen 2)
- CA2 (carbonic anhydrase 2)
- CAP1 (cyclase associated actin cytoskeleton regulatory protein 1)
- CCND1 (cyclin D1)
- CD59 (CD59 molecule (CD59 blood group))
- CD63 (CD63 molecule)
- CDC42 (cell division cycle 42)
- CEACAM6 (CEA cell adhesion molecule 6)
- CLTC (clathrin heavy chain)
- CNN3 (calponin 3)
- DDX3Y (DEAD-box helicase 3 Y-linked)
- FLNA (filamin A)
- FLRT3 (fibronectin leucine rich transmembrane protein 3)
- G3BP1 (G3BP stress granule assembly factor 1)
- GNAS (GNAS complex locus)
- HPGD (15-hydroxyprostaglandin dehydrogenase)
- KRT7 (keratin 7)
- LAMC1 (laminin subunit gamma 1)
- LBR (lamin B receptor)
- LGALS1 (galectin 1)
- LTF (lactotransferrin)
- LUC7L3 (LUC7 like 3 pre-mRNA splicing factor)
- MAP4K4 (mitogen-activated protein kinase kinase kinase kinase 4)
- MEST (mesoderm specific transcript)
- MMP7 (matrix metallopeptidase 7)
- NPY1R (neuropeptide Y receptor Y1)
- P4HB (prolyl 4-hydroxylase subunit beta)
- PPP3CA (protein phosphatase 3 catalytic subunit alpha)
- PRKCA (protein kinase C alpha)
- PSD3 (pleckstrin and Sec7 domain containing 3)
- PSMB8 (proteasome 20S subunit beta 8)
- PXDN (peroxidasin)
- RHOA (ras homolog family member A)
- RHOC (ras homolog family member C)
- RPS11 (ribosomal protein S11)
- RPS4Y1 (ribosomal protein S4 Y-linked 1)
- SLC19A2 (solute carrier family 19 member 2)
- TCN1 (transcobalamin 1)
- TFF1 (trefoil factor 1)
- TGFBR2 (transforming growth factor beta receptor 2)
- TGM2 (transglutaminase 2)
- TOP2A (DNA topoisomerase II alpha)
- TSPAN13 (tetraspanin 13)
- TUBA4A (tubulin alpha 4a)
- TUBB (tubulin beta class I)
- TUBB6 (tubulin beta 6 class V)
- UAP1 (UDP-N-acetylglucosamine pyrophosphorylase 1)

Gene list: BRD-A24396574_celastrol_HME1_24_h_3.33_um
